Organism: Homo sapiens
Source: CM4AI KOLF21J CRISPRi Gene Perturbation Atlas, Harmonizome

Up-regulated genes (258):
OSTN, HIC1, EVA1A, KCNJ8, DPCD, CREB1, CCDC32, SIM1, ICA1, ANKRD13D, CRIP1, MEP1B, TRARG1, TNFRSF19, CPHXL, CLEC14A, DSG3, TLX2, STX11, IL12RB1, PRDM16, LTF, CAPNS2, REG1A, CFAP61,
UGCG, SMIM17, HNF4A, DCST1, SDSL, PCDHB10, DNASE1L2, JPH3, SLC5A2, RSPH9, NXPE1, ITPRIPL2, PRSS33, RGS16, RELN, ZNF441, GCM2, GBX2, CFAP73, PPIC, MAZ, CD200, PGAM4, COL6A6, NGEF,
BTNL3, DES, GOSR1, TMEM217, SOX1, GADL1, TPRX1, CPLANE2, PPARGC1A, CIMIP5, SLC6A2, SLC4A1, TAF1D, HSPB9, ASTL, C1orf116, PRH2, CHRD, ARHGAP9, EDN3, PIWIL1, ERICH6B, TPBGL, WFDC1, ZMYND12,
RBM44, CXCL2, COL15A1, KCNE4, TNMD, ERMN, DIRAS3, SRSF3, SPATA3, ID4, KLHDC9, PCDHGA11, ADTRP, ATP5MJ, PNLIPRP2, GABRD, PROC, TTC1, HRH4, PRDM14, GFRA3, CRY2, COL17A1, RUSF1, ACO1,
RGL4, SLC35G5, AGFG1, TRPC5OS, ALG1L2, PPP1R3E, MC1R, VCX3A, GABRR2, FOXA2, TOR1AIP2, GMFG, CES4A, MYOCOS, BDKRB2, AUNIP, PIRT, CDKN2A, ZNF354A, RASL11A, OR2L2, WFDC11, ODAD1, OXER1, EXT1,
DCSTAMP, PLVAP, ATP1A4, BACE1, LYL1, EMP1, ABCC9, OR56A4, ATP13A4, SNTG2, SCAF1, VSTM1, NUSAP1, MAP3K19, SLC25A45, SERPINB8, ANGPTL8, CNN3, NPIPB15, KRTAP5-9, AQP1, UTS2R, SPAAR, ENTPD2, PPP1R14C,
SPATA22, OVOL1, HS3ST6, RHAG, EXOC3L4, ITGB2, MED12L, PTPN7, TMEM186, NPAS4, BPIFB1, MC5R, CHRNA1, DRD2, IL40, OLAH, GPR62, MUSK, TEX48, HTR7, CFAP107, LAMB4, ATOH1, ADAM21, FAM9B,
MCTP2, HTR3E, SMIM35, DNAJB13, TYK2, CBX7, SLC7A13, NAA11, S100G, STK17B, ETDC, APLNR, SERPINB10, CBX8, ARHGDIB, P2RX6, CLEC2L, SOX7, PARVG, C16orf86, GAS2L2, MYF6, BDKRB1, KCNU1, DUSP8,
GNGT2, KIF13A, FUT6, CCNA1, PCDHGA9, ACSM6, TACSTD2, LRRC32, ANGPTL5, MPP4, DDN, LY96, NPPC, ZNF782, TMBIM6, CA1, ART4, GALNT7, SLC24A2, GABRR3, TSGA10IP, PAX9, OR2A7, PTPRH, OSBPL1A,
SSTR5, LTC4S, SIRPB1, DMRTC1B, NRSN1, CRYGA, MRPL28, OR10A2, RIPPLY2, OR2A25, PCARE, STMN4, RUMY3, CXCR4, FLI1, HBB, WNT3A, URAD, CELA3B, IQCF1, TBX10, HAL, BTK, POPDC2, LAMTOR1,
TGFB3, STK16, AGTR1, ASB5, SERPINE1, SLC11A2, HVCN1, TAS2R10

Silenced gene: DUSP11
